Organism: Homo sapiens
Source: Harmonizome dataset CM4AI KOLF21J CRISPRi Gene Perturbation Atlas
Set type: gene perturbation
Association: gene-gene perturbation associations by differential expression of gene A following perturbation of gene B
Measurement: gene expression by RNA-seq

Increased expression (227):
NXPE1 LAX1 PLIN4 ZEB2 OR2A42 PON1 EPPIN HGD HES7 TM4SF20 PEAR1 CHADL EGFLAM TRIM63 TUBA3E PCDHB11 PRB4 CPED1 KLHL35 HNF4A CFHR4 TMEM212 INHBA MRPL53 CABS1
CCDC63 GADL1 C1orf141 TDRD6 LRRC10B KCNE2 TTLL9 DLL4 LRRIQ4 SLC37A2 AIRE RAPSN CYP4F12 UCP1 PAX6 SCNN1G SLC30A2 MUSK PBOV1 TRIM73 TRIM74 SLC39A5 SERF1A HES2 TNFRSF17
PNMA6F ROPN1B ALX4 RHCG HEY1 DUSP9 RSPH4A APOBEC3A ABCC12 ASB9 SPATA22 MCHR1 RAG2 IRF2-DT CSP2 C8orf90 GREP1 C20orf204 IHO1 STPG3 RNF227 H1-6 GBP6 CD70 FAM228A
PRDM6 SPDYC GLP2R CFAP43 PRRT4 TPTE TLR8 TLR1 SCRT1 MSX1 ANXA13 NPFF GJD4 CSAG1 MROH5 LTK LTF OR10AG1 SAMD15 VCX3A UTS2 TACR2 S100B HPR DMTN
FAM163A RNASE11 UGT2B17 CALHM2 FAM177B CPA2 NPBWR1 P2RY13 MUC13 CDHR5 OTC PRSS57 PCDHGA4 ZMYND15 SMIM22 LRRC32 C18orf63 EXTL1 CERKL EBLN1 ALOXE3 ISL1 CDK20 LHX2 RGS8
RGS4 CDH22 ORM2 IL24 CCNA1 GOLGA8T ART4 LHX5 IDI2 SVOP EPHA10 SLC4A1 RBM20 SCNN1B MORN5 GPR68 CTSS DND1 ITGAD SLC10A5 ASAH2 EPN3 GRAP2 KCNH3 C4BPA
TMPRSS12 ANGPTL6 ANGPTL5 AHSG NKPD1 DNAH8 ASCL5 DKK2 IL23R FAM161B LHX6 TLDC2 HHIPL2 ANKRD33 SP100 APOL6 EPO FUT5 TBC1D28 C2orf81 ELP4 ACTG2 ZFP14 MRI1 IGSF9
RCSD1 PRPF38B CCDC92B LYSET SESTD1 GRIA3 PDE7A E2F2 SYCP2L ZFAND1 TTC8 TMEM74B THY1 SKAP1 TCF7L1 SMIM38 TGM2 SPPL2B EYA1 DPPA3 SAMSN1 SLC71A1 FBXL13 ULK4 CAV3
MEIKIN GSTCD RRM1 HILPDA CENPF TMEM8B SAXO1 DCDC2B CXCL14 BTNL8 ZNF665 RGPD1 CCDC183 PPEF1 VWC2L GPR34 GDA ANKRD7 LRRC42 MMP24 MGAT4B NRP1 TIMM29 LDB2 ZNF510
FAM149B1 MBOAT2

Decreased expression (122):
TNS4 OR2A5 S1PR5 CCDC92 IGFBP3 MR1 EDN3 C1QL3 FAM186B PF4 LRRIQ3 HHEX PLCXD3 GRIN2C ACRBP PFKFB1 NPR2 SLC39A4 CCDC142 C1orf116 IFITM10 DNAJB7 BTN3A1 ECT2L NOXA1
COX8C DUSP2 TMEM253 SPATS1 GPRC6A SLC38A7 NICN1 TAFA3 RAD9B FAM107A ZNF350 C2CD4B CDH17 VASN LRP5 GTF2H4 SYT13 CAMTA2 USP2 ZNF594 GAREM2 GGT7 TRIT1 SULF2 C8orf58
ARL1 IPO9 IFT88 LRRC45 LXN PLAAT5 ZNF442 CAVIN3 ARHGEF4 GDAP1L1 PIK3R1 ACYP1 HS6ST3 ERCC8 CXCL12 ZFP37 COL6A6 SLC10A1 FKBPL IQUB ICAM4 STMN2 MAML2 AP1M2 PLCG2
PNMA8C IFIH1 IFT70B U2SURP NKAIN2 AZU1 RAP1GAP2 ZNF365 TRIM8 SCAP NAAA KLHDC9 GRID1 MRS2 GCNT7 LY6G5B AK8 ANKRD34B TMEM164 MOAP1 RBM26 ZNF337 EPS15L1 BPNT1 TRIM27
MED26 RASIP1 CENPB FAM171A1 TMEM165 PNRC2 RBM23 SUDS3 CHMP1B ARFGEF3 NDUFS7 MCM5 GSTO2 CXXC1 IMP3 CITED4 EEF2 EZH1 COP1 CACNA1E WDR70 MAT2A

Gene set: CALML6
calmodulin-like 6.  (NCBI Entrez Gene Database, 163688)
